Set: CTNNB1 KD human GSE18560 sample 3119
Species: Homo sapiens
Database: Enrichr library Gene Perturbations from GEO
Study: GSE18560
Set type: genes differentially expressed after knockdown, knockout, mutation or overexpression of the named gene
Resource: http://www.ncbi.nlm.nih.gov/geo/

Up-regulated or higher (290):
PFN1, KLF4, KLK10, IL32, CD63, OST4, CYSRT1, ECH1, VPS28, TMED7, RABAC1, COX6C, DBI, SLC67A1, TFF3, MUC2, CAPNS1, LGALS3, NEU1, IFITM3, KRT18, TMSB10, UGT1A4, EZR, FTH1P5,
OSTC, RPS13, AKR1C3, PHLDA2, ACY1, IDH1, HADHB, RPL36, PPARG, LTAP1, UBA52, CHMP5, MKNK2, PLXNB2, TIMP1, GPX4, CEACAM6, PLS1, CHP1, YWHAZ, GUCA2A, KLF6, TFF1, NDUFA1, S100A11,
RHOC, IER2, P4HB, LAPTM4A, CEACAM5, RRAGA, S100A4, S100A14, TMBIM1, TCF7L2, RPL36AL, MGST1, SDCBP, HIGD1A, EDF1, OAZ1, TSPAN13, TST, SEC13, ATP6V0D1, RPL12, SPINK4, IFITM2, SMIM14, SDC4,
AP3S1, MISP, S100A16, ETFA, ZFP36, POLR2L, GAGE8, VCL, TMSB4X, MYL6, QARS, IDI1, COX7A2, AKR1B10, PPIB, HMGCS2, SERINC1, CD24, KLF5, RHOF, FLNB, FHL2, ARPC3, ORMDL2, SEC31A,
HSPA1B, S100A10, SEC61G, INSIG1, LAMB3, TRIB3, FABP1, SFN, ANXA2, KRT8, PLAC8, CYP51A1, DECR1, INAVA, SELENOS, CKMT1A, KRT19, CHMP2A, SULT1A1, DUSP5, FGFBP1, MYL12B, JUP, MSMO1, COX6A1,
NDRG1, FXYD3, GUCA2B, CD164, SQOR, COPB1, SLC25A6, TMT1B, MXD1, TMEM125, MGST3, HMGCS1, GPA33, ISG15, RPL11, MID1IP1, PTTG1IP, AGPAT2, RPL26, COX7A2L, ID2, SEC61A1, MT-ND3, TOB1, AQP3,
UGT1A10, CLIC1, ANXA4, FA2H, SNX3, ATP5MG, REG4, CCL15-CCL14, ACTN4, C12orf57, RPS14P3, MYL12A, MYOF, TMEM45B, HSPB1, LGALS1, TMEM54, S100A6, DAD1, ARL6IP5, F2RL1, ASAP2, RAB25, ARF4, CAP1,
CAT, SLC44A4, PRR13, ZG16B, ETHE1, TSPAN8, MUC13, TAX1BP3, DNAJB11, RPL6, ANXA11, ACTG1, TMEM139, TM4SF1, PAPSS2, SH3BGRL3, RHOA, PDZD11, RAB1A, CCNG1, IER3, B2M, QPRT, PPIC, UBC,
GNG5, CREB3, TNFRSF21, EFNB2, LCN2, GSKIP, GPRC5A, UFC1, CYB5R3, ISG20, S100P, SPINT2, AGR3, ITM2B, PIGP, FOXQ1, ASL, KDELR3, C19orf33, RPS9, VAMP8, CLDN4, HLA-C, UGT2B17, OCIAD2,
BLVRB, KRT20, ARCN1, OAS1, TMBIM6, SSR2, PRR15L, FDPS, ASS1, DDIT4, SSR4, TUBB2A, HSPA5, FRMD3, DHRS2, ADIRF, SLPI, HERPUD1, CLDN7, PTRHD1, IL1R2, ACSL1, PPL, SRI, CLTB,
SELENOK, GDF15, CSRP1, ATRAID, GAGE3, HBA1, EMP1, CYSTM1, TFF2, ALAS1, MAL2, CD55, MALL, ANXA2P2, ATG12, SDCBP2, FDFT1, CSTB, CRIP1, TM9SF2, H19, GGT6, ATF4, MVP, RPS25,
LGALS4, AGR2, NHERF1, PIGR, PRDX5, CUTA, HADHA, CIB1, RTL8C, TSPAN1, NCOA4, LGALS3BP, LTA4H, ELF3, RPL29

Down-regulated or lower (310):
NHP2, PPT1, RCN1, PHB2, PTBP1, CDKN3, CCDC86, LSM5, MT1F, CCNA2, EIF3CL, MRPS24, ASF1B, MRPL3, IRAK1, UTP4, MT1X, RNF138, PTTG1, TOMM5, GINS1, EIF3E, SLC3A2, PRC1, AHCY,
MYC, CDK4, EIF5A, PTDSS1, POM121C, ID3, MRPL50, ZNF511, ATP1B1, SLBP, DEK, NMU, RPL7L1, RPA2, MELK, DHX15, PSMG1, POLR2I, JTB, ATP5MC3, CHCHD1, SET, EIF3B, PA2G4, SLIRP,
ITGA6, CDC20, ERH, SRSF2, MRPL15, RACK1, SAPCD2, CCNB1, UQCRFS1, CHCHD3, H2AZ1, TP53, ALYREF, SLC7A5, SETP4, PSMB5, PKM, MRPL18, NDC1, SNRPF, TUBA1B, TUBB, MRPL37, MCM6, C1QBP,
VBP1, NAP1L1, CDK2AP1, HSP90AA1, TPX2, MIR1244-3, BZW2, SLC25A5, NME1, RPL22L1, BUB1B, H2AX, LSM2, GMNN, HSPD1, H4C3, RPL30, CD44, ENOPH1, DYNC2I2, HNRNPUL1, ASCL2, ATIC, COX5A, GGCT,
TMEM97, ZNRF3, MT1H, ADAR, MRPL49, TUBB3, SOX9, MRPS2, SNRPB, SNRPG, ISOC1, XPOT, HACD3, POLR2G, ZWINT, SNU13, ITGAE, EEF1B2, RPL24, DDX21, HDGF, RBMX, GLRX5, PRMT1, SLC25A39,
UBE2M, TRAP1, PCLAF, ODC1, HSP90AB1, TMX2, YWHAE, LGR5, PSAT1, PABPC4, SAC3D1, GJA1, KITLG, LUZP6, GCSHP5, TOMM40, LINC01088, PRELID1, ETS2, NUCLEOLIN, TUFM, GPX1, PBK, PAICS, GTF3A,
TNS4, TMEM14B, EIF4G1, APEX1, TRIP13, HNRNPAB, THOC3, LSM7, H1-10, ISCU, MCM5, TYMS, FBL, DDX39A, MT1E, YWHAQ, NME1-NME2, INTS13, LDHB, DNMT1, AP2S1, NAA50, SMIM3, EXOSC8, IFRD2,
CFAP20, USP1, STRAP, MRPL36, FEN1, PLP2, RRM1, MCM2, HMGN2, EPHX1, TESC, MRPL16, RUVBL1, UNG, TMEM147, TPI1, RPL9, RRM2, XRCC6, CHCHD4, UHRF1, POLR2H, RACGAP1, TUBB4B, PABPC1,
IARS1, JPT2, RPS4X, PTGES3, HNRNPA1, KARS1, DCXR, CCT6A, EIF4H, EPHB3, RAN, PRPF19, MLEC, PPIF, CKS1B, SSRP1, GGH, PRDX1, HNRNPL, RPL23A, PIGY, POP5, ENO1, MCM7, TXNDC5,
NSMF, STARD7, ANP32B, UBE2S, RANBP1, TRIM28, TFRC, RFC4, STRA13, SERBP1, SNHG6, TUBA1C, PTMAP5, CACYBP, NELFCD, EIF4A3, TXNDC12, CCT2, PCNA, FABP5, LMNB1, CCT8, DKC1, MCM3, LBR,
EMG1, SNRNP25, CD81, HSPE1, CBX3, SERINC5, MT-ATP6, MT1HL1, BANF1, NPM1, CKS2, EBPL, LDHA, MCUR1, SLC12A2, PTMA, AHSA1, MTHFD1, EIF4A1, LOC100505584, MAD2L1, MT2A, ATP1B3, RCC2, CEP55,
UBE2C, BMP4, HMGA1, SIGMAR1, POLE3, SNHG17, TUBG1, MRPS6, SRP9, CCT3, REG1A, CLDN2, NOLC1, TRMT5, MRPS34, HMGB2, MYH4, MTHFD2, CARM1, SNRPD1, GPX2, KPNA2, TIMCC, NAE1, HMGN1,
PPA1, SUMO2, NARS1, TMEM123, CDT1, DANCR, MRPL4, LOC728825, CCT7, HAUS1
